Organism: Homo sapiens
Source: Enrichr library LINCS L1000 Chem Pert
Set type: genes differentially expressed after treatment with a drug or compound
Resource: https://clue.io/

Up-regulated or higher (97):
- HLTF (helicase like transcription factor)
- PAK2 (p21 (RAC1) activated kinase 2)
- KRIT1 (KRIT1 ankyrin repeat containing)
- NRF1 (nuclear respiratory factor 1)
- HUS1 (HUS1 checkpoint clamp component)
- HAVCR1 (hepatitis A virus cellular receptor 1)
- ASF1A (anti-silencing function 1A histone chaperone)
- ITCH (itchy E3 ubiquitin protein ligase)
- SOX4 (SRY-box transcription factor 4)
- CNDP2 (carnosine dipeptidase 2)
- PRPF18 (pre-mRNA processing factor 18)
- RECK (reversion inducing cysteine rich protein with kazal motifs)
- PTPN21 (protein tyrosine phosphatase non-receptor type 21)
- CGA (glycoprotein hormones, alpha polypeptide)
- CHI3L1 (chitinase 3 like 1)
- CCHCR1 (coiled-coil alpha-helical rod protein 1)
- P4HTM (prolyl 4-hydroxylase, transmembrane)
- SYK (spleen associated tyrosine kinase)
- THUMPD2 (THUMP domain 2 tRNA and snRNA guanosine methyltransferase)
- ZNF16 (zinc finger protein 16)
- FBXO38 (F-box protein 38)
- NPR2 (natriuretic peptide receptor 2)
- P2RY13 (purinergic receptor P2Y13)
- GPN3 (GPN-loop GTPase 3)
- CYP2E1 (cytochrome P450 family 2 subfamily E member 1)
- CCL7 (C-C motif chemokine ligand 7)
- AOX1 (aldehyde oxidase 1)
- ADRA2C (adrenoceptor alpha 2C)
- C6orf62 (chromosome 6 open reading frame 62)
- CACNA1C (calcium voltage-gated channel subunit alpha1 C)
- PPP1R26 (protein phosphatase 1 regulatory subunit 26)
- GOLGA1 (golgin A1)
- DNAI2 (dynein axonemal intermediate chain 2)
- CD3G (CD3 gamma subunit of T-cell receptor complex)
- CASP1 (caspase 1)
- APOO (apolipoprotein O)
- LAMB4 (laminin subunit beta 4)
- CERS4 (ceramide synthase 4)
- KRT31 (keratin 31)
- APOE (apolipoprotein E)
- KRT19P2 (keratin 19 pseudogene 2)
- AZI2 (5-azacytidine induced 2)
- GRK4 (G protein-coupled receptor kinase 4)
- TIMM44 (translocase of inner mitochondrial membrane 44)
- ACO2 (aconitase 2)
- CCNC (cyclin C)
- INPP5K (inositol polyphosphate-5-phosphatase K)
- GCNT2 (glucosaminyl (N-acetyl) transferase 2 (I blood group))
- KCND3 (potassium voltage-gated channel subfamily D member 3)
- GORASP2 (golgi reassembly stacking protein 2)
- B4GALT4 (beta-1,4-galactosyltransferase 4)
- OPLAH (5-oxoprolinase, ATP-hydrolysing)
- HNF4G (hepatocyte nuclear factor 4 gamma)
- ATP1B2 (ATPase Na+/K+ transporting subunit beta 2)
- OGT (O-linked N-acetylglucosamine (GlcNAc) transferase)
- BMP3 (bone morphogenetic protein 3)
- HEY1 (hes related family bHLH transcription factor with YRPW motif 1)
- HEATR1 (HEAT repeat containing 1)
- RASGRF1 (Ras protein specific guanine nucleotide releasing factor 1)
- ARRB2 (arrestin beta 2)
- HLF (HLF transcription factor, PAR bZIP family member)
- IKBKE (inhibitor of nuclear factor kappa B kinase subunit epsilon)
- DLEC1 (DLEC1 cilia and flagella associated protein)
- RETREG2 (reticulophagy regulator family member 2)
- DBT (dihydrolipoamide branched chain transacylase E2)
- TRAM2 (translocation associated membrane protein 2)
- NUS1P3 (NUS1 pseudogene 3)
- CCND3 (cyclin D3)
- SYNRG (synergin gamma)
- MRPL11 (mitochondrial ribosomal protein L11)
- GAPDH (glyceraldehyde-3-phosphate dehydrogenase)
- CAT (catalase)
- DEGS1 (delta 4-desaturase, sphingolipid 1)
- GOSR1 (golgi SNAP receptor complex member 1)
- CIAO3 (cytosolic iron-sulfur assembly component 3)
- FAM234B (family with sequence similarity 234 member B)
- DIPK2B (divergent protein kinase domain 2B)
- PREPL (prolyl endopeptidase like)
- NIPSNAP2 (nipsnap homolog 2)
- KARS1 (lysyl-tRNA synthetase 1)
- BCLAF1 (BCL2 associated transcription factor 1)
- CD24 (CD24 molecule)
- BIK (BCL2 interacting killer)
- CD84 (CD84 molecule)
- RALBP1 (ralA binding protein 1)
- OGFRL1 (opioid growth factor receptor like 1)
- TNPO2 (transportin 2)
- IFNA2 (interferon alpha 2)
- SHTN1 (shootin 1)
- CELA2B (chymotrypsin like elastase 2B)
- GABRQ (gamma-aminobutyric acid type A receptor subunit theta)
- DLG3 (discs large MAGUK scaffold protein 3)
- ATP2B2 (ATPase plasma membrane Ca2+ transporting 2)
- PGRMC1 (progesterone receptor membrane component 1)
- ADA2 (adenosine deaminase 2)
- FOXN1 (forkhead box N1)
- MOG (myelin oligodendrocyte glycoprotein)

Down-regulated or lower (128):
SSTR3, ZYX, FAM13A, TNFRSF4, BAZ2B, HNRNPH2, IDS, ZP2, IGFALS, FOXD2, PRG4, ADAR, CAMSAP2, HELZ, EAPP, EGR1, AKR7A3, KDELR2, ZRSR2, ECEL1, ZSCAN12, ACRV1, CLPP, DDX3X, TRIB1,
PPP1R17, PTPRF, ARTN, CD44, FADS1, SNHG20, MSH6, ZNF84, ALG12, DENND2A, ZNF93, BTNL2, EGR4, RGS5, DHRS9, NPRL2, DLG5, IPO13, CASP6, MAT2A, SLC22A1, DYNC2LI1, COG7, TCP11L1, HFE,
GRIN1, HACL2, FFAR2, SIKE1, PSMA7, POU3F2, SF1, CEACAM5, ADIPOR2, ACTL7A, RANBP9, CDC45, TFDP1, ANK2, ARHGAP33, ARHGAP19, PLXNA1, CAPZB, H3C8, APEH, BTF3P11, FEV, PBX1, CTSB, ZNF839,
TCF20, RPS28, IL1B, PPP1R16B, CX3CR1, HGSNAT, INPP5D, PCM1, KIF2C, NR1I2, EHD1, FCGR1A, MISP, TRIB3, POLR1HASP, ZNRF4, DCTN4, CD47, PCLAF, ADA, COMMD4, COG4, ZPBP, ZNHIT1, UBR5,
RPL18, WASHC4, DNAI1, IFT74, EID1, VPS28, CROCCP3, OSGIN1, DET1, CDK10, HTR2C, FASTKD5, PLEKHH3, EPB41L1, PMEPA1, DNAH9, IFNA21, ADAM28, CHRNG, DUSP1, APPBP2, RAB15, CEP164, COL4A3, ELAVL1,
CRYZ, ACOX1, GRIK5

Set: CPC008 A549 6H-mls-0391006-10.0
